Set: ERK5-IN-2_NCI-H1792
Species: Homo sapiens
Database: Harmonizome dataset Tahoe Therapeutics Tahoe 100M Perturbation Atlas
Description: ERK5-IN-2 perturbation in NCI-H1792 cell line (Tahoe Therapeutics)
Set type: drug perturbation
Association: gene-drug perturbation associations by differential expression of gene following drug perturbation
Measurement: gene expression by RNA-seq

Increased expression (100):
FN1 FAM20C MYC VIM LOX IGFBP3 FTH1 ABTB2 EEF2 PCBP2 ITPR1 LDHA HMGA2 AADAC ZSWIM6 ASPH GRB10 INTS6 PKM GFPT2 PPP1R15A TGFB1 HSP90AA1 NHS ENO1
LOXL2 CA12 HIVEP2 VEGFA SEPTIN9 ADAMTS14 ABL2 SOD2 CDH13 EXT1 KCNMA1 SP100 ANXA2 EGFR ERO1A DDIT3 IFI44L ANGPTL4 ERN1 EIF2AK2 RNF213 SLC6A6 AGAP1 CTDSP2 PLIN2
NTN4 PLOD2 PARP14 PLEC AKAP12 PGK1 FOSB SLIT2 BNIP3L RPL13A MAML3 FLNA PTPRB CAMK1D GAPDH SQSTM1 TPT1 GNPDA1 NFATC2 JUN NAV2 NFKBIA MAGI2 VCL RPL31
APLP2 EGR1 PMEPA1 FOS HSP90AB1 ZC3HAV1 FTL RAB7A NDRG1 EEF1A1 SHB PHLDA1 ZMIZ1 MCL1 WLS DYNC1H1 EEF1G SOS1 RPS17 GALNT18 RPS3 P4HB RPL23 GPATCH2L FBN1

Decreased expression (100):
NAMPT, HIF1A, PDE4D, ELL2, PTPN12, RBM39, KDM2A, RICTOR, OSMR, FNDC3B, USP34, GOLGA4, EFNA5, RBMS3, NPC1, ZEB2, JMJD1C, SRGAP1, ARHGAP5, ZMYND8, CTNND1, ETV6, RAB27B, OGA, NRP1,
BASP1, UBA6, GPAT3, ACTR2, PELI1, DPYD, SETD5, SBF2, DPYSL3, GPCPD1, MT2A, NR3C1, ITGB1, SPRED2, ATP13A3, AKAP13, RNF24, ITCH, ABCA1, MAP3K2, PTBP3, ZNF292, KMT2C, GPC6, TFPI,
APBB2, RPS6KA3, NIPBL, SNX9, BMAL2, B4GALT5, KDM3A, CDH2, DAB2, SPRED1, AGFG1, RNF149, COG5, DNAJC1, PCNX1, UGCG, RB1CC1, KYNU, CDK17, ZFAND6, XPO1, RAP1B, FNBP1, RBPJ, HSPA5,
MINDY2, NPEPPS, NEK7, NF1, DUSP5, AP3B1, ARHGEF12, ITGA2, ZBTB20, CNOT2, FAM3C, AHR, GALNT2, VRK2, STRN3, MIS18BP1, ZFC3H1, DENND4A, TMEM165, PTBP2, PDE8A, ZFAND3, VMP1, CD55, HAS2
